Organism: Homo sapiens
Source: Harmonizome dataset LINCS L1000 CMAP Signatures of Differentially Expressed Genes for Small Molecules
Set type: small molecule perturbation
Association: gene-small molecule associations by differential expression of gene following small molecule perturbation
Measurement: gene expression by L1000 assay

Increased expression (58):
1060P11.3, ABHD4, ACTN1, AGT, AKR1C1, ALDH3A1, ALDH3A2, ATP6V0E2, BAG3, C1S, C3, CCL20, CCND2, CHI3L1, CRYAB, CXCL1, CXCL5, CXCL8, DDX3Y, DNTTIP2, EIF1AY, EMX2, ENO2, EPHX1, F13A1,
FOLR1, GPC4, HMGCS1, IGFBP2, ITGA7, KDM5D, KRT6A, LTF, MAMLD1, MKNK1, MYC, NAMPT, NMB, NME5, NRCAM, OLFM1, P4HTM, PCGF2, PI3, PTPRN2, RAMP1, REG1A, RPIA, RPS4Y1, SATB2,
SCG5, SELENOP, SLC1A3, SMARCA4, SPON1, STK17A, TSPAN7, ZNF423

Decreased expression (73):
- ADAM10 (ADAM metallopeptidase domain 10)
- ADD3 (adducin 3)
- ADGRG6 (adhesion G protein-coupled receptor G6)
- ADI1 (acireductone dioxygenase 1)
- ALCAM (activated leukocyte cell adhesion molecule)
- AMIGO2 (adhesion molecule with Ig like domain 2)
- AQP3 (aquaporin 3 (Gill blood group))
- AREG (amphiregulin)
- ASPN (asporin)
- AURKB (aurora kinase B)
- CADM1 (cell adhesion molecule 1)
- CAMK2N1 (calcium/calmodulin dependent protein kinase II inhibitor 1)
- CLIC3 (CLIC family member 3)
- COL10A1 (collagen type X alpha 1 chain)
- CRYBG1 (crystallin beta-gamma domain containing 1)
- DBI (diazepam binding inhibitor, acyl-CoA binding protein)
- DCN (decorin)
- DENND1B (DENN domain containing 1B)
- EFEMP1 (EGF-like fibulin extracellular matrix protein 1)
- FBN1 (fibrillin 1)
- GPRC5A (G protein-coupled receptor class C group 5 member A)
- GRAMD1C (GRAM domain containing 1C)
- H4C3 (H4 clustered histone 3)
- HOXC10 (homeobox C10)
- HSPB1 (heat shock protein family B (small) member 1)
- ID1 (inhibitor of DNA binding 1)
- IFIT1 (interferon induced protein with tetratricopeptide repeats 1)
- IGFBP5 (insulin like growth factor binding protein 5)
- IGHM (immunoglobulin heavy constant mu)
- IGSF3 (immunoglobulin superfamily member 3)
- ISG15 (ISG15 ubiquitin like modifier)
- KRT23 (keratin 23)
- LGALS1 (galectin 1)
- LIMCH1 (LIM and calponin homology domains 1)
- LUM (lumican)
- LY6E (lymphocyte antigen 6 family member E)
- MAGEA12 (MAGE family member A12)
- MAGEA3 (MAGE family member A3)
- MAGEA6 (MAGE family member A6)
- MB (myoglobin)
- MGLL (monoglyceride lipase)
- MX1 (MX dynamin like GTPase 1)
- MYH10 (myosin heavy chain 10)
- NIBAN1 (niban apoptosis regulator 1)
- NNMT (nicotinamide N-methyltransferase)
- OSBPL8 (oxysterol binding protein like 8)
- PBX3 (PBX homeobox 3)
- PIK3C2B (phosphatidylinositol-4-phosphate 3-kinase catalytic subunit type 2 beta)
- PKIA (cAMP-dependent protein kinase inhibitor alpha)
- PLK1 (polo like kinase 1)
- PRR11 (proline rich 11)
- PTMA (prothymosin alpha)
- RDX (radixin)
- RGS4 (regulator of G protein signaling 4)
- RIN2 (Ras and Rab interactor 2)
- SCPEP1 (serine carboxypeptidase 1)
- SDC1 (syndecan 1)
- SDC4 (syndecan 4)
- SEMA3C (semaphorin 3C)
- SGK1 (serum/glucocorticoid regulated kinase 1)
- SLC38A1 (solute carrier family 38 member 1)
- SLC38A2 (solute carrier family 38 member 2)
- SORL1 (sortilin related receptor 1)
- STMN1 (stathmin 1)
- TAGLN2 (transgelin 2)
- THBS2 (thrombospondin 2)
- TIPARP (TCDD inducible poly(ADP-ribose) polymerase)
- TLE4 (TLE family member 4, transcriptional corepressor)
- TNNC1 (troponin C1, slow skeletal and cardiac type)
- TOX3 (TOX high mobility group box family member 3)
- TRIM2 (tripartite motif containing 2)
- WSB1 (WD repeat and SOCS box containing 1)
- ZEB1 (zinc finger E-box binding homeobox 1)

Gene list: BRD-K87909389_alvocidib_BT20_24_h_0.04_um
